Silenced gene: ARL3
Species: Homo sapiens
Database: CM4AI KOLF21J CRISPRi Gene Perturbation Atlas, Harmonizome

Up-regulated genes (225):
ABCA10 ABCB1 ACE2 AIPL1 ALB ALDOB ALOX15 ALOX15B AMIGO3 ANO4 APBB2 ARHGAP36 ARHGEF15 ARK2N BMERB1 C14orf132 CCR4 CD302 CD3G CDK11B CDSN CEP164 CETP CFAP73 CHCT1
CHRM4 CLPSL1 COMP COPE COX16 CPLX3 CRYBB3 CSF3R CXCL12 CYP27B1 CYP2C19 DBH DCAF12L2 DDX51 DHH DNAAF1 DNAAF6 DNAH2 DRD2 DSPP EBF2 EPB42 ERAP2 ERVV-1 F5
FAM209A FAM216B FAM90A12 FAM9B FASTKD4 FCAR FCMR FGF10 FOXL1 FRG1 GAGE10 GALR2 GATA6 GGN GGT5 GHRH GOLGA6L4 GOLGA8T GPAT2 GPRC5A GRAP2 GREM1 GTF3C3 GYS2 H3C13
HAO2 HAPLN2 HMOX1 HRCT1 HS3ST6 HSPB9 HTR3D IL17B IL5RA ING2 IQCF3 ISM2 ITGAX ITIH2 KCNA6 KCNE2 KCNK4 KCNT1 KHDRBS1 KIF23 KLK9 KLRG2 LAMP3 LCN10 LCN12
LCN8 LGALS12 LHFPL7 LRG1 LRRC14B LRRC15 LY6G6D MACIR MAML2 MC4R MED17 MEPE MFAP5 MGAT4D MINAR2 MMP19 MMP20 MOBP MRC1 MRTO4 MS4A13 MS4A4E MYO1A NCSTN NDE1
NDST4 NDUFS1 NELFE NKX6-2 NLRC3 NNMT NOC3L NPAP1 NPAS4 NR0B1 NRG4 NTN5 NTRK1 OR2A7 OR2B6 OR52P1 OR56B1 PCDHB11 PDGFA PEAK3 PI16 PIH1D2 PKD2L1 PLIN4 PLPP4
PNMA1 POU3F2 POU4F1 PRG2 PRICKLE4 PRL PSMD2 PTGDR PTGDR2 PTP4A3 PTPRQ RAB41 RAG2 RGS11 RNF112 RNF17 RPUSD3 RRH RSU1 RTCB RTN2 RUSC2 SATB2 SCEL SEC24D
SERPINA12 SERPINA5 SERPINB2 SHISA3 SHOX2 SHTN1 SIGLEC11 SIGLEC9 SLC10A6 SLC38A12 SLC4A1 SLC7A13 SMCO3 SMIM22 SNX25 SNX31 SPEGNB SPINK13 SPINT3 SSTR5 STAB1 STAT5B STK11IP TAS1R1 TENM1
TGM7 TLX3 TMEM43 TNNI1 TREX2 TRIM60 TSHZ1 TSSK4 TTC24 TTC9B UGT1A8 VCX VN1R1 VN1R2 VWA7 WFDC13 WFDC3 XKR3 ZC3H8 ZNF320 ZNF473 ZNF500 ZNF530 ZNF581 ZNF99
